Gene set: CB-75-PH34_1uM
Species: Homo sapiens
Database: Harmonizome dataset NIBR DRUG-seq U2OS MoA Box Gene Expression Profiles
Description: Dose=1uM, Eleclazine, Nav1.5 channel inhibitor targeting SCN5A (Novartis, 71183216)
Link: https://pubchem.ncbi.nlm.nih.gov/compound/71183216
Set type: drug perturbation
Association: gene-drug perturbation associations by differential expression of gene following drug perturbation
Measurement: gene expression by RNA-seq

Increased expression (1):
FKBP1A
